Silenced gene: HSBP1
Species: Homo sapiens
Database: CM4AI KOLF21J CRISPRi Gene Perturbation Atlas, Harmonizome

Up-regulated genes (242):
DIS3L, RHCE, SULT1A4, FATE1, PHRF1, HCRTR2, CBFB, CTRB1, PDZD9, UBR1, BBS9, HDC, PSMB7, GAD2, ARR3, MTNR1B, H2BC10, P2RX3, ODF4, MC5R, SIGLEC16, PCGF2, TRIM74, DNMBP, RNF113B,
CSNK2A3, CSF1R, DEFB134, KIAA1549, CATIP, CHRFAM7A, MESP1, KRT83, ZBTB8B, H3-5, FAM110B, MYO1G, DISC1, GNAT2, LPO, MUC22, VCX3A, CLEC18A, UBASH3A, BICRA, SRGN, GPR62, SSTR1, TRIM26, RTN4RL1,
GLIS2, RPEL1, CCL5, SPATA31H1, NLRP14, OASL, THEM5, S100Z, DYTN, CLDN5, OAZ3, ANKRD26, TANK, CIMIP4, UBE3D, NEDD8, TMEM235, CFAP43, STRA8, MORN5, UROC1, LPAR5, ROM1, C6orf118, LBX2,
TAF7L, SLC4A1, CRYGN, SFTA2, GREM1, LIME1, ZNF41, RSPO1, NANOS2, KCNA3, ZNF507, VSTM2L, GTF3C4, HMGCS2, CFB, SLC15A5, MIS18A, MYH15, PPARGC1B, SLC51B, LYZ, PTPN3, ETFRF1, IL40, ARSF,
PCDHGB1, FNDC8, TSGA10, GJA3, GPR55, AKR1B15, C2orf66, CLEC18C, TUFM, FAM209A, RBBP4, FAIM2, NUDT18, HTR3B, RP1, ARNT, JKAMP, PRR7, CYP2C19, RPSA, ARL5C, H2BW1, TEX13C, ABCG5, CYP3A43,
GUCA1C, ECM1, IHH, BHMT2, AZGP1, CACNG3, SPRR2A, SHQ1, HNMT, CLEC5A, NGB, ASB15, TBX10, PRCC, FAM81B, ELAC1, TGM1, CD96, LMNTD1, SYCP2, RBP4, KCNA1, ZNF180, OR14A2, GNA15,
FGF9, LOXL4, TNFSF15, HPS4, CLDN16, BOLA2B, DZIP3, ZAR1, RPS6KL1, KASH5, CD177, TBXT, POU3F2, TBC1D3I, ACSL5, NASP, POTEB2, GPR146, OPTC, TMEM143, TM4SF19, ERFL, KLHL1, CLDN22, ZFAT,
THEMIS, LGI1, TOMM70, GNGT2, VAX2, GLIPR1L2, PRELP, SMIM17, RDH8, NDRG1, SPATA25, FRA10AC1, FAM237B, ASIC3, TNFRSF14, ZSCAN5B, TMOD4, SNTB2, LAMP2, DRD2, TLR5, ZNF366, GALNT3, CPA2, NLRP3,
NECAP1, CHAD, IGFL4, S1PR3, ZFP36L1, PPP1R27, LGSN, MED17, PXDNL, MED8, ZNF705G, NTRK1, FAM117B, PPM1B, CCSAP, CH25H, ZPBP, SERPINB5, TRAK2, TUBB1, TRPC5OS, TMEM68, ADGRG6, C22orf42, OLIG1,
ADTRP, MAGEB6, PNKD, CRHR2, CLIP4, ACKR1, ISL2, CARNS1, SLC46A3, SLC36A3, GK, CMTM5, ANKRD55, RPF2, MUCL3, NKX2-5, LANCL3
